Gene list: 9hr methyldopa
Species: Rattus norvegicus
Database: Enrichr library TG GATES 2020
Set type: genes differentially expressed in rat or human cells and tissues after a compound
Resource: https://toxico.nibiohn.go.jp/english/

Genes (202):
Slc26a8 Rtn4rl1 Hnrnpd Ssbp1 Txnrd1 Cds1 Hycc2 Pabpc1l2a Slc35d2 Slc2a5 Pmepa1 Chmp4c Edil3 Rbis Atg10 Usf2 Hnf1a Fundc2 Insig2 Chd9 Phaf1 Spryd4 Gclc Pnn Mtch2
Rapgef4 Abcc2 LOC102549203 Ctdspl Ppm1k Enc1 C5h1orf50 Prxl2c Eny2 Slc35e3 Onecut2 Trim24 Cars1 Crebzf Dcaf13 Rbm39 Shank2 TCPM1 Rgs3 Tbc1d14 Hnrnpu Irak1bp1 Zkscan1 LOC102555400 Adra2a
Ninj2 Iffo1 Bmf Polg2 Slc6a9 Nsd3 Scly Apbb3 Supt20h Acyp2 Podxl2 Igip Ppp4r2 Arhgap26 Rimbp2 Cpt1a Fdx2 Qprt Mtx3 Hars2 Tor3a Bcap29 Raph1 Sv2b Agxt
Ak4 Zscan20 Mcm6 Ppfibp1 LOC102550606 Pex16 Cirbp Mios Rbm5 Pofut2 Abtb3 Slc7a7 Slc16a10 Glyctk Cdc50b Chchd7 Chn2 LOC100912031 Ammecr1l Phb2 Sphk2 Crcp LOC100912041 Nfix LOC100912093
Gas5 Srpk2 Irf2bp2 Dhx35 Zfp386 Nherf1 Gne Ccnd1 Hamp Smim26 Nfyb Irx1 Ccnl2 Adck5 Tbrg4 Glod5 Adgrg6 Igfbp2 Klhdc7a St6galnac4 Srsf5 Ubd Onecut1 Coa5 Pptc7
Akap8l Ubash3a Clk1 Etfrf1 Bet1 C1h19orf48 Nat8 Cyp7a1 Gria3 Klhl7 Ino80c Nfrkb Prkab1 Igdcc4 Capn6 Qrsl1 Asl Ppargc1a Ppif Fut1 Cobl Kat14 Gclm Pdlim1 Slc7a1
Got1 Coa7 Pstk Eif4ebp3 Hnrnpa2b1 Tmem161b Stard13 Fut4 Tmem86a Nfkbia Hacl1 Tardbp Sf3a1 Cdh11 Arl6 Acin1 Tnfaip8l1 Ech1 Aifm2 Rogdi Chmp1b Bcl6 Hexd Pdxp Arl2bp
Khdrbs3 Kynu Zfp800 Helz2 Spast Cdh13 Mmp14 Thnsl1 Cux2 Abhd13 Tmem248 Timm8a1 Slx1b Ccdc77 Dhx36 Hnrnpdl Thoc5 Nat8f4 B4galt5 Pnisr Nmnat3 Klf10 Pabpn1 Gprc5c Macir
Fmo3 Per3
